Gene set: LJP006 HCC515 24H-withaferin-a-1.11
Species: Homo sapiens
Database: Enrichr library LINCS L1000 Chem Pert
Set type: genes differentially expressed after treatment with a drug or compound
Resource: https://clue.io/

Up-regulated or higher (40):
ABCC1, SPP1, PHLDA1, ANXA5, FTH1, ITPR3, TSPAN4, FABP5, CTSL, TUBB2A, PMP22, RGCC, CHI3L1, MLLT11, HMOX1, PIR, RHOBTB3, ITM2A, APOE, NRN1, FOSL1, FGF9, USP6NL, GPX1, GCLM,
S100A10, CDC25B, CD9, WWP1, ADM, SQSTM1, UGDH, ME1, PCDH9, UBE2S, RPS4Y1, GDF15, MMP12, ABHD4, YBX3

Down-regulated or lower (46):
- ADAMTS1 (ADAM metallopeptidase with thrombospondin type 1 motif 1)
- ANK3 (ankyrin 3)
- ARMCX1 (armadillo repeat containing X-linked 1)
- ARMCX2 (armadillo repeat containing X-linked 2)
- ATP10D (ATPase phospholipid transporting 10D (putative))
- CASP1 (caspase 1)
- CCNG2 (cyclin G2)
- CD24 (CD24 molecule)
- CFB (complement factor B)
- CLU (clusterin)
- COL4A2 (collagen type IV alpha 2 chain)
- CREB1 (cAMP responsive element binding protein 1)
- CTBP2 (C-terminal binding protein 2)
- DNAJC15 (DnaJ heat shock protein family (Hsp40) member C15)
- EDNRA (endothelin receptor type A)
- EYA1 (EYA transcriptional coactivator and phosphatase 1)
- FHL1 (four and a half LIM domains 1)
- GALNT14 (polypeptide N-acetylgalactosaminyltransferase 14)
- GALNT6 (polypeptide N-acetylgalactosaminyltransferase 6)
- HSPA1A (heat shock protein family A (Hsp70) member 1A)
- ID4 (inhibitor of DNA binding 4)
- IFIT1 (interferon induced protein with tetratricopeptide repeats 1)
- IGFBP3 (insulin like growth factor binding protein 3)
- INPP4B (inositol polyphosphate-4-phosphatase type II B)
- ITGB6 (integrin subunit beta 6)
- LAPTM4B (lysosomal protein transmembrane 4 beta)
- LCN2 (lipocalin 2)
- LGALS3BP (galectin 3 binding protein)
- LOC100505650
- NEDD9 (neural precursor cell expressed, developmentally down-regulated 9)
- NR2F2 (nuclear receptor subfamily 2 group F member 2)
- RBP1 (retinol binding protein 1)
- RGS5 (regulator of G protein signaling 5)
- SLC3A1 (solute carrier family 3 member 1)
- STS (steroid sulfatase)
- SULF1 (sulfatase 1)
- TFAP2A (transcription factor AP-2 alpha)
- TFPI2 (tissue factor pathway inhibitor 2)
- TGFBR2 (transforming growth factor beta receptor 2)
- TIAM1 (TIAM Rac1 associated GEF 1)
- TNFSF10 (TNF superfamily member 10)
- TSPAN13 (tetraspanin 13)
- TUFT1 (tuftelin 1)
- UCP2 (uncoupling protein 2)
- VTCN1 (V-set domain containing T cell activation inhibitor 1)
- ZBED2 (zinc finger BED-type containing 2)
